# BRD-K42805893_HG-14-8-02_HA1E_24_h_3.33_um

Organism: Homo sapiens
Source: Harmonizome dataset LINCS L1000 CMAP Signatures of Differentially Expressed Genes for Small Molecules
Set type: small molecule perturbation
Association: gene-small molecule associations by differential expression of gene following small molecule perturbation
Measurement: gene expression by L1000 assay

Increased expression (54):
- 1060P11.3
- ACKR3 (atypical chemokine receptor 3)
- ADCY1 (adenylate cyclase 1)
- AKR1C2 (aldo-keto reductase family 1 member C2)
- CBLB (Cbl proto-oncogene B)
- CCNB1 (cyclin B1)
- CD200 (CD200 molecule)
- CD55 (CD55 molecule (Cromer blood group))
- CEMIP (cell migration inducing hyaluronidase 1)
- CHAC1 (ChaC glutathione specific gamma-glutamylcyclotransferase 1)
- CYP3A5 (cytochrome P450 family 3 subfamily A member 5)
- DEFA5 (defensin alpha 5)
- DYRK3 (dual specificity tyrosine phosphorylation regulated kinase 3)
- E2F2 (E2F transcription factor 2)
- EDNRB (endothelin receptor type B)
- ENPP2 (ectonucleotide pyrophosphatase/phosphodiesterase 2)
- FBLN1 (fibulin 1)
- HPGD (15-hydroxyprostaglandin dehydrogenase)
- ID4 (inhibitor of DNA binding 4)
- IFITM1 (interferon induced transmembrane protein 1)
- IFRD2 (interferon related developmental regulator 2)
- KCTD14 (potassium channel tetramerization domain containing 14)
- L1CAM (L1 cell adhesion molecule)
- LEF1 (lymphoid enhancer binding factor 1)
- LPAR6 (lysophosphatidic acid receptor 6)
- LXN (latexin)
- MAN1A1 (mannosidase alpha class 1A member 1)
- MATN2 (matrilin 2)
- MMP12 (matrix metallopeptidase 12)
- MMP3 (matrix metallopeptidase 3)
- MYLK (myosin light chain kinase)
- NR4A1 (nuclear receptor subfamily 4 group A member 1)
- NR4A2 (nuclear receptor subfamily 4 group A member 2)
- NTS (neurotensin)
- OLFM4 (olfactomedin 4)
- PCP4 (Purkinje cell protein 4)
- PIP5K1B (phosphatidylinositol-4-phosphate 5-kinase type 1 beta)
- PMP22 (peripheral myelin protein 22)
- POSTN (periostin)
- RARRES2 (retinoic acid receptor responder 2)
- REG1A (regenerating family member 1 alpha)
- REG1B (regenerating family member 1 beta)
- RHOBTB3 (Rho related BTB domain containing 3)
- RSAD2 (radical S-adenosyl methionine domain containing 2)
- SELENBP1 (selenium binding protein 1)
- SHC1 (SHC adaptor protein 1)
- SOX4 (SRY-box transcription factor 4)
- TBX3 (T-box transcription factor 3)
- TFF1 (trefoil factor 1)
- TMEM158 (transmembrane protein 158)
- TNC (tenascin C)
- TNFRSF11B (TNF receptor superfamily member 11b)
- XIST (X inactive specific transcript)
- ZNF331 (zinc finger protein 331)

Decreased expression (29):
- ACD (ACD shelterin complex subunit and telomerase recruitment factor)
- ACSL1 (acyl-CoA synthetase long chain family member 1)
- APMAP (adipocyte plasma membrane associated protein)
- BASP1 (brain abundant membrane attached signal protein 1)
- BLNK (B cell linker)
- CAMK2N1 (calcium/calmodulin dependent protein kinase II inhibitor 1)
- CST6 (cystatin E/M)
- DEGS1 (delta 4-desaturase, sphingolipid 1)
- F2R (coagulation factor II thrombin receptor)
- FGG (fibrinogen gamma chain)
- HMGCS1 (3-hydroxy-3-methylglutaryl-CoA synthase 1)
- HOPX (HOP homeobox)
- HOXB2 (homeobox B2)
- KLK6 (kallikrein related peptidase 6)
- MYO6 (myosin VI)
- NETO2 (neuropilin and tolloid like 2)
- NRN1 (neuritin 1)
- PDGFC (platelet derived growth factor C)
- PHLDA2 (pleckstrin homology like domain family A member 2)
- PNP (purine nucleoside phosphorylase)
- SLC16A3 (solute carrier family 16 member 3)
- SLC35F2 (solute carrier family 35 member F2)
- SNCA (synuclein alpha)
- TAGLN2 (transgelin 2)
- TM9SF3 (transmembrane 9 superfamily member 3)
- TPD52 (tumor protein D52)
- UAP1 (UDP-N-acetylglucosamine pyrophosphorylase 1)
- VDAC1 (voltage dependent anion channel 1)
- VWF (von Willebrand factor)
